Set: Genes Changed In Mouse Microglia During Aging PMID26001565
Species: Homo sapiens
Database: Enrichr library HDSigDB Human 2021
Study: PMID:26001565
Set type: gene signatures collected for Huntington's disease research
Resource: https://www.hdinhd.org/

Genes (450):
ABHD6, ACOT7, ACOT9, ACTL6A, ADAM17, ADAR, ADSS1, ALCAM, ALDH1L2, AMIGO1, ANKAR, ANKS6, ANP32A, ANP32CP, ANP32D, ANXA2, ANXA2P2, ANXA3, ANXA4, ANXA5, AOAH, AP3M1, APLP2, APOBEC3B, APOBEC3D,
APOBEC3F, APOBEC3G, APOBEC3H, APOE, ARHGAP18, ARHGAP29, ARMC3, ARMCX2, ARSB, ARSG, ARSK, ATF3, ATP6V0E1, ATP8B1, AXL, B2M, B4GALT3, BACH2, BBS12, BBS9, BCL2L2, BCL6, BCL9L, BCOR, BNC2,
BRI3, C3, C4A, C4B, C4B_2, CACYBP, CAPG, CAPN1, CASP2, CCDC117, CCDC12, CCDC90B, CCL15, CCL18, CCL23, CCL3, CCL3L1, CCL3L3, CCL4, CCL4L1, CCL4L2, CD164, CD22, CD274, CD36,
CD44, CD48, CD52, CD63, CD69, CD74, CD83, CD9, CD93, CDC123, CDC42EP3, CDK5R1, CDKN2A, CDKN2AIP, CH25H, CHMP1B, CHST1, CHST2, CIB1, CIRBP, CLEC1A, CLEC4A, CLEC7A, CLIC4, CLPTM1,
CMTM7, COLGALT1, COPS2, COX6A2, COX6C, CPEB1, CSF1, CSNK1A1, CST7, CSTB, CTNND2, CTSE, CUL1, CXCL10, CXCL13, CXCL14, CXCL16, CXCR4, CYBB, CYBC1, CYFIP2, DAAM1, DCLK2, DHX33, DHX58,
DMAC2L, DNAJB1, DUSP1, E2F5, ECHS1, EED, EGLN3, EGR1, EGR2, EIF1AX, EIF1AY, EIF3F, ELL2, ENDOD1, ENOPH1, EPB41L3, EPSTI1, ERMP1, F11R, FAM204A, FAM91A1, FBXO30, FBXO39, FCGR3A, FCGR3B,
FCHSD2, FER, FGL2, FLT1, FOXO1, FRAT1, FRAT2, FTH1, FXYD5, GALNT12, GCNT2, GHR, GLTP, GLUL, GM2A, GMCL1, GMCL2, GNG2, GNPTAB, GOLM1, GPBP1, GPC1, GPNMB, GPR65, GPR84,
GSPT1, GUSB, H2BC5, HAAO, HECTD2, HERC3, HLA-DMA, HLA-DQA1, HLA-DQA2, HLA-DQB1, HLA-DQB2, HLA-DRB1, HLA-DRB3, HLA-DRB4, HLA-DRB5, HMGN3, HPGD, HSBP1, HSD17B7, ID2, IER3, IFI30, IFIT1, IFIT1B, IFIT2,
IFIT3, IFITM1, IFITM2, IFITM3, IGF1, IGF2R, IKZF1, IL16, IL1B, IL1R1, IL2RG, IL7R, IMPACT, ING4, INSIG1, IQGAP1, IQSEC2, IRF2BP1, IRF9, ITGAX, JAG1, JAG2, KCNJ12, KCNJ18, KPNA3,
LAT2, LDLRAD3, LGALS1, LGALS3, LGALS3BP, LMNB1, LOX, LTF, LY9, MAP2K1, MAP3K3, MARCKSL1, MDFIC, MIF, MMD, MMP12, MNDA, MRC1, MRPL49, MRPL50, MRPS25, MS4A4A, MS4A4E, MS4A6A, MS4A6E,
MSRB2, MT1X, MT2A, MYO9B, NAALAD2, NAP1L4, NCAPG2, NCBP2, NCBP2L, NCK1, NDFIP2, NEK6, NIT1, NPM1, NRARP, NRIP1, NUP210, NUP43, NUP88, OAS1, OASL, OASL2P, OGFOD1, OPTN, P2RY12,
P4HA1, PABPC1, PABPC3, PAIP2, PARP12, PARP14, PCDHB15, PDE2A, PDGFA, PDGFC, PECAM1, PHACTR4, PI4K2B, PICALM, PIK3CB, PLAUR, PLCL2, PLD1, PLEK, PLP2, PNMA2, PPM1E, PPM1L, PRDX5, PRKRA,
PSMB9, PYHIN1, RAB21, RAB39A, RAB3D, RAB6B, RAB7B, RAI14, RAP2B, RASSF3, RBM5, RCSD1, RELL1, RGL1, RGS19, RGS2, RGS7BP, RHOT1, RNASE4, RNF141, RNF25, RNGTT, RPL22L1, RPL28, RPL3,
RPL34, RPL36A, RPL36AL, RPL38, RPL39, RPL9, RPS11, RPS15, RPS24, RPS3, RPS8, RPS9, RRAS2, RSAD2, S100A8, S100A9, SCCPDH, SCMH1, SCOC, SDC3, SELENOP, SELENOW, SEMA4B, SERINC3, SERPINE1,
SERPINF1, SESN1, SGCE, SH3BGRL, SH3BP2, SH3PXD2B, SHTN1, SLA, SLAMF8, SLAMF9, SLC16A6, SLC1A4, SLC24A3, SLC2A1, SLC2A14, SLC2A3, SLC2A6, SLC39A12, SLC39A4, SLC40A1, SLC44A2, SLCO2B1, SLFN12, SLFN12L, SMPDL3A,
SNN, SNRPB2, SNTA1, SNX15, SPP1, SQOR, SREBF2, SRGN, SRPRB, SRXN1, SSB, ST14, ST8SIA6, STARD8, STAT1, STAT2, STAU2, STK17B, SUCLA2, SUGT1, TANK, TBC1D8, TERF2, TGFBI, TGFBR1,
TGFBRAP1, THTPA, TIAL1, TIPE2, TJP1, TLR2, TM6SF1, TM9SF2, TMC7, TMEM135, TMEM144, TMEM154, TNFRSF17, TNFSF13B, TP53INP2, TPD52, TPD52L2, TPM4, TRAF6, TRAK2, TRAPPC2L, TRIM25, TRIM59, TRPV4, TSBP1,
TSPAN14, TTYH2, TUBB2A, TUBB2B, TXNDC15, UBE2E2, UHRF1, UPF3A, USP18, USP2, USP38, USP41P, VAT1, VCAM1, VEZF1, VPS4A, WIPF2, XDH, YME1L1, ZBTB44, ZCCHC3, ZNF597, ZNF641, ZNF691, ZNF710
